Organism: Homo sapiens
Source: Harmonizome dataset CMAP Signatures of Differentially Expressed Genes for Small Molecules
Set type: small molecule perturbation
Association: gene-small molecule associations by differential expression of gene following small molecule perturbation
Measurement: gene expression by microarray

Increased expression (98):
- RPL23AP32 (ribosomal protein L23a pseudogene 32)
- ZNF609 (zinc finger protein 609)
- PPP3R1 (protein phosphatase 3 regulatory subunit B, alpha)
- PTGES2 (prostaglandin E synthase 2)
- FBN1 (fibrillin 1)
- UBOX5 (U-box domain containing 5)
- RARS1 (arginyl-tRNA synthetase 1)
- LOC81691
- AGFG1 (ArfGAP with FG repeats 1)
- CUL7 (cullin 7)
- KIRREL1 (kirre like nephrin family adhesion molecule 1)
- PDIA4 (protein disulfide isomerase family A member 4)
- DHX9 (DExH-box helicase 9)
- EXT1 (exostosin glycosyltransferase 1)
- UTRN (utrophin)
- KLK10 (kallikrein related peptidase 10)
- ELOVL2 (ELOVL fatty acid elongase 2)
- ZNF358 (zinc finger protein 358)
- MGAT4A (alpha-1,3-mannosyl-glycoprotein 4-beta-N-acetylglucosaminyltransferase A)
- NFAT5 (nuclear factor of activated T cells 5)
- SULT1A2 (sulfotransferase family 1A member 2)
- RAPGEF2 (Rap guanine nucleotide exchange factor 2)
- RAB6A (RAB6A, member RAS oncogene family)
- NFYA (nuclear transcription factor Y subunit alpha)
- IFNAR1 (interferon alpha and beta receptor subunit 1)
- LDB1 (LIM domain binding 1)
- KRIT1 (KRIT1 ankyrin repeat containing)
- LSM14B (LSM family member 14B)
- PIP5K1A (phosphatidylinositol-4-phosphate 5-kinase type 1 alpha)
- NCKIPSD (NCK interacting protein with SH3 domain)
- TK2 (thymidine kinase 2)
- GLRX (glutaredoxin)
- NEDD9 (neural precursor cell expressed, developmentally down-regulated 9)
- MRM1 (mitochondrial rRNA methyltransferase 1)
- SFT2D2 (SFT2 domain containing 2)
- PGAP1 (post-GPI attachment to proteins inositol deacylase 1)
- MEX3D (mex-3 RNA binding family member D)
- ZFYVE9 (zinc finger FYVE-type containing 9)
- DNAJB9 (DnaJ heat shock protein family (Hsp40) member B9)
- H1-3 (H1.3 linker histone, cluster member)
- WDR62 (WD repeat domain 62)
- PPP1R9A (protein phosphatase 1 regulatory subunit 9A)
- PIDD1 (p53-induced death domain protein 1)
- ARK2N (arkadia (RNF111) N-terminal like PKA signaling regulator 2N)
- MARK4 (microtubule affinity regulating kinase 4)
- FEM1B (fem-1 homolog B)
- RDX (radixin)
- PXMP4 (peroxisomal membrane protein 4)
- MAPK11 (mitogen-activated protein kinase 11)
- IL6 (interleukin 6)
- TMEM121 (transmembrane protein 121)
- USP48 (ubiquitin specific peptidase 48)
- BTN2A1 (butyrophilin subfamily 2 member A1)
- SKIL (SKI like proto-oncogene)
- LOC644450
- ZNF254 (zinc finger protein 254)
- PEX1 (peroxisomal biogenesis factor 1)
- IL7R (interleukin 7 receptor)
- HAP1 (huntingtin associated protein 1)
- CNPPD1 (cyclin Pas1/PHO80 domain containing 1)
- SLC6A8 (solute carrier family 6 member 8)
- ING4 (inhibitor of growth family member 4)
- CHRNA1 (cholinergic receptor nicotinic alpha 1 subunit)
- SPTAN1 (spectrin alpha, non-erythrocytic 1)
- NDUFB8 (NADH:ubiquinone oxidoreductase subunit B8)
- LTBP4 (latent transforming growth factor beta binding protein 4)
- CXCL8 (C-X-C motif chemokine ligand 8)
- NLK (nemo like kinase)
- ZNF606 (zinc finger protein 606)
- SIRT5 (sirtuin 5)
- GDAP2 (ganglioside induced differentiation associated protein 2)
- FGF5 (fibroblast growth factor 5)
- APP (amyloid beta precursor protein)
- TRMO (tRNA methyltransferase O)
- ZBTB44 (zinc finger and BTB domain containing 44)
- TUBA4B (tubulin alpha 4b)
- CENPO (centromere protein O)
- IFIT2 (interferon induced protein with tetratricopeptide repeats 2)
- EGR1 (early growth response 1)
- ANKRD12 (ankyrin repeat domain 12)
- EML2 (EMAP like 2)
- HEG1 (heart development protein with EGF like domains 1)
- MTARC2 (mitochondrial amidoxime reducing component 2)
- MCAM (melanoma cell adhesion molecule)
- CXCL12 (C-X-C motif chemokine ligand 12)
- PPBP (pro-platelet basic protein)
- TFAP4 (transcription factor AP-4)
- C3orf52 (chromosome 3 open reading frame 52)
- CTSZ (cathepsin Z)
- KIDINS220 (kinase D interacting substrate 220)
- BMP2K (BMP2 inducible kinase)
- HERPUD1 (homocysteine inducible ER protein with ubiquitin like domain 1)
- ARHGEF12 (Rho guanine nucleotide exchange factor 12)
- BCL7A (BAF chromatin remodeling complex subunit BCL7A)
- SLC38A7 (solute carrier family 38 member 7)
- HEATR6 (HEAT repeat containing 6)
- CELF1 (CUGBP Elav-like family member 1)
- KDM6A (lysine demethylase 6A)

Decreased expression (100):
- SIX1 (SIX homeobox 1)
- CPEB1 (cytoplasmic polyadenylation element binding protein 1)
- NBEAL2 (neurobeachin like 2)
- MAGEA3 (MAGE family member A3)
- LRP5L (LDL receptor related protein 5 like (pseudogene))
- UBTF (upstream binding transcription factor)
- SMPDL3B (sphingomyelin phosphodiesterase acid like 3B)
- ALG12 (ALG12 alpha-1,6-mannosyltransferase)
- SNTA1 (syntrophin alpha 1)
- GINS4 (GINS complex subunit 4)
- PECR (peroxisomal trans-2-enoyl-CoA reductase)
- DDX60 (DExD/H-box helicase 60)
- DCLRE1A (DNA cross-link repair 1A)
- VPS33A (VPS33A core subunit of CORVET and HOPS complexes)
- TKFC (triokinase and FMN cyclase)
- IL33 (interleukin 33)
- FLJ22184
- CRISPLD2 (cysteine rich secretory protein LCCL domain containing 2)
- CLN6 (CLN6 transmembrane ER protein)
- ARFRP1 (ARF related protein 1)
- ZBTB22 (zinc finger and BTB domain containing 22)
- AXIN1 (axin 1)
- PTPN14 (protein tyrosine phosphatase non-receptor type 14)
- PPP1R13B (protein phosphatase 1 regulatory subunit 13B)
- TSC22D4 (TSC22 domain family member 4)
- SERPIND1 (serpin family D member 1)
- HLX (H2.0 like homeobox)
- NUDT2 (nudix hydrolase 2)
- HOXA1 (homeobox A1)
- SLC17A5 (solute carrier family 17 member 5)
- TNNI3 (troponin I3, cardiac type)
- YJU2 (YJU2 splicing factor homolog)
- USP6NL (USP6 N-terminal like)
- POMT1 (protein O-mannosyltransferase 1)
- ATP8B1 (ATPase phospholipid transporting 8B1)
- ZNF32 (zinc finger protein 32)
- FLCN (folliculin)
- ZC3H3 (zinc finger CCCH-type containing 3)
- DNAJC22 (DnaJ heat shock protein family (Hsp40) member C22)
- OR7E47P (olfactory receptor family 7 subfamily E member 47 pseudogene)
- PIM2 (Pim-2 proto-oncogene, serine/threonine kinase)
- ANKRD40 (ankyrin repeat domain 40)
- CEP97 (centrosomal protein 97)
- PTGFR (prostaglandin F receptor)
- CLEC16A (C-type lectin domain containing 16A)
- RANBP17 (RAN binding protein 17)
- FA2H (fatty acid 2-hydroxylase)
- UNC119 (unc-119 lipid binding chaperone)
- FAIM (Fas apoptotic inhibitory molecule)
- SAMHD1 (SAM and HD domain containing deoxynucleoside triphosphate triphosphohydrolase 1)
- KIFC3 (kinesin family member C3)
- TINF2 (TERF1 interacting nuclear factor 2)
- ATP8B2 (ATPase phospholipid transporting 8B2)
- MFSD11 (major facilitator superfamily domain containing 11)
- GDPD3 (glycerophosphodiester phosphodiesterase domain containing 3)
- FCHO1 (FCH and mu domain containing endocytic adaptor 1)
- ARSJ (arylsulfatase family member J)
- ZNF276 (zinc finger protein 276)
- SNAPC2 (small nuclear RNA activating complex polypeptide 2)
- XRCC2 (X-ray repair cross complementing 2)
- PLEKHB1 (pleckstrin homology domain containing B1)
- NOX5 (NADPH oxidase 5)
- ACOX2 (acyl-CoA oxidase 2)
- XPNPEP3 (X-prolyl aminopeptidase 3)
- FBXW12 (F-box and WD repeat domain containing 12)
- TUBG2 (tubulin gamma 2)
- ETV4 (ETS variant transcription factor 4)
- SPATA2L (spermatogenesis associated 2 like)
- NR1H3 (nuclear receptor subfamily 1 group H member 3)
- GPRASP3 (G protein-coupled receptor associated sorting protein family member 3)
- PCYT2 (phosphate cytidylyltransferase 2, ethanolamine)
- BCCIP (BRCA2 and CDKN1A interacting protein)
- BCAS3 (BCAS3 microtubule associated cell migration factor)
- EPPK1 (epiplakin 1)
- CWC25 (CWC25 spliceosome associated protein)
- FANCE (FA complementation group E)
- UBTD1 (ubiquitin domain containing 1)
- CLK3 (CDC like kinase 3)
- C6orf47 (chromosome 6 open reading frame 47)
- RPGR (retinitis pigmentosa GTPase regulator)
- USP18 (ubiquitin specific peptidase 18)
- LRRC61 (leucine rich repeat containing 61)
- MXRA8 (matrix remodeling associated 8)
- COQ10B (coenzyme Q10B)
- NME6 (NME/NM23 nucleoside diphosphate kinase 6)
- TNFRSF14 (TNF receptor superfamily member 14)
- FAM53B (family with sequence similarity 53 member B)
- CLCN2 (chloride voltage-gated channel 2)
- CGREF1 (cell growth regulator with EF-hand domain 1)
- KIAA0894
- ARHGEF16 (Rho guanine nucleotide exchange factor 16)
- MEIS1 (Meis homeobox 1)
- DDX54 (DEAD-box helicase 54)
- CHKB (choline kinase beta)
- IFI6 (interferon alpha inducible protein 6)
- PRICKLE3 (prickle planar cell polarity protein 3)
- TSKU (tsukushi, small leucine rich proteoglycan)
- CMKLR2 (chemerin chemokine-like receptor 2)
- CATSPERZ (catsper channel auxiliary subunit zeta)
- SCML2 (Scm polycomb group protein like 2)

Gene list: moxisylyte-1804
